Gene list: Rucaparib (phosphate)_HepG2/C3A
Species: Homo sapiens
Database: Harmonizome dataset Tahoe Therapeutics Tahoe 100M Perturbation Atlas
Description: Rucaparib (phosphate) perturbation in HepG2/C3A cell line (Tahoe Therapeutics)
Set type: drug perturbation
Association: gene-drug perturbation associations by differential expression of gene following drug perturbation
Measurement: gene expression by RNA-seq

Increased expression (100):
IGF2 FN1 APOB C3 SERPINE1 SPTBN1 ELL2 DSPP ITGA2 PLCB1 NKD1 FBF1 LRMDA EEF2 SAMD4A FNDC3B EHBP1 FAT1 EEF1A1 TRIO RERE PTTG1IP VEGFA GPAM GPC6
ROBO1 ERRFI1 RUNX1 MAP4K4 AFDN AKAP12 JMJD1C RALGAPA2 MYH9 MAML2 ENO1 SORL1 NEDD9 ATXN1 EIF4G2 ARHGAP9 AHNAK IGF1R ZMIZ1 A2M ITGB1 MDM2 DST KIF5B BHLHE40
TBC1D8 NAP1L1 PTPRM SOS1 ANKRD11 MAN1A1 NPAS2 SMAD3 CAPZB EPAS1 ABTB3 IFRD1 JAK1 DENND4A TNFAIP3 EIF3A DCBLD2 TBC1D22A DSCAM UBR4 RPL3 CNKSR3 SPATS2L FTH1 MRTFA
MALRD1 SPSB1 SESTD1 KRT8 LCOR MACF1 PKP4 PAWR GPC3 TNS3 DHRS3 ABI1 SDC4 LRRTM4 LPP PTCHD4 GSE1 CTNNA1 PTPRN2 HS2ST1 NRIP1 UBASH3B EPS8 PTK2 FLNB

Decreased expression (100):
- SERPINA1 (serpin family A member 1)
- MT2A (metallothionein 2A)
- TIMP1 (TIMP metallopeptidase inhibitor 1)
- FTL (ferritin light chain)
- SERPINA3 (serpin family A member 3)
- GAPDH (glyceraldehyde-3-phosphate dehydrogenase)
- TMSB10 (thymosin beta 10)
- PLIN2 (perilipin 2)
- HMGA1 (high mobility group AT-hook 1)
- SCD (stearoyl-CoA desaturase)
- MARCKS (myristoylated alanine rich protein kinase C substrate)
- APOA2 (apolipoprotein A2)
- PNRC1 (proline rich nuclear receptor coactivator 1)
- HSP90AA1 (heat shock protein 90 alpha family class A member 1)
- RPS5 (ribosomal protein S5)
- LDHA (lactate dehydrogenase A)
- RPLP1 (ribosomal protein lateral stalk subunit P1)
- NDRG1 (N-myc downstream regulated 1)
- RPLP0 (ribosomal protein lateral stalk subunit P0)
- RPL32 (ribosomal protein L32)
- RPS6 (ribosomal protein S6)
- APOE (apolipoprotein E)
- EIF2AK2 (eukaryotic translation initiation factor 2 alpha kinase 2)
- CPE (carboxypeptidase E)
- FAM162A (family with sequence similarity 162 member A)
- ZMYND8 (zinc finger MYND-type containing 8)
- MT1X (metallothionein 1X)
- APOA1 (apolipoprotein A1)
- PTMA (prothymosin alpha)
- RPS19 (ribosomal protein S19)
- PERP (p53 apoptosis effector related to PMP22)
- CYB5R3 (cytochrome b5 reductase 3)
- RPLP2 (ribosomal protein lateral stalk subunit P2)
- LYZ (lysozyme)
- TSC22D2 (TSC22 domain family member 2)
- PKM (pyruvate kinase M1/2)
- RPS23 (ribosomal protein S23)
- IFITM1 (interferon induced transmembrane protein 1)
- SEC62 (SEC62 preprotein translocation factor)
- IFI6 (interferon alpha inducible protein 6)
- TRAM1 (translocation associated membrane protein 1)
- RPS14 (ribosomal protein S14)
- GNAS (GNAS complex locus)
- IFITM3 (interferon induced transmembrane protein 3)
- RPS24 (ribosomal protein S24)
- GOLGA4 (golgin A4)
- TAX1BP1 (Tax1 binding protein 1)
- RPL31 (ribosomal protein L31)
- GLRX (glutaredoxin)
- TPT1 (tumor protein, translationally-controlled 1)
- CST3 (cystatin C)
- EIF5B (eukaryotic translation initiation factor 5B)
- VIM (vimentin)
- WSB1 (WD repeat and SOCS box containing 1)
- RPL8 (ribosomal protein L8)
- INSIG2 (insulin induced gene 2)
- NT5C3A (5'-nucleotidase, cytosolic IIIA)
- VDAC1 (voltage dependent anion channel 1)
- UGP2 (UDP-glucose pyrophosphorylase 2)
- HSP90B1 (heat shock protein 90 beta family member 1)
- THOC2 (THO complex subunit 2)
- EIF2AK1 (eukaryotic translation initiation factor 2 alpha kinase 1)
- RBM25 (RNA binding motif protein 25)
- KTN1 (kinectin 1)
- TENM1 (teneurin transmembrane protein 1)
- ID2 (inhibitor of DNA binding 2)
- SMAD5 (SMAD family member 5)
- RPL9 (ribosomal protein L9)
- GK (glycerol kinase)
- KIF21A (kinesin family member 21A)
- ZFP36L1 (ZFP36 like 1 zinc finger CCCH-type)
- TERF2IP (TERF2 interacting protein)
- BTG1 (BTG anti-proliferation factor 1)
- SMC3 (structural maintenance of chromosomes 3)
- PCBP2 (poly(rC) binding protein 2)
- PDE8A (phosphodiesterase 8A)
- ISG15 (ISG15 ubiquitin like modifier)
- RPL34 (ribosomal protein L34)
- CKAP4 (cytoskeleton associated protein 4)
- RDX (radixin)
- ZNF638 (zinc finger protein 638)
- MCFD2 (multiple coagulation factor deficiency 2, ER cargo receptor complex subunit)
- BIRC3 (baculoviral IAP repeat containing 3)
- CTSD (cathepsin D)
- CCT4 (chaperonin containing TCP1 subunit 4)
- EPSTI1 (epithelial stromal interaction 1)
- PDIA3 (protein disulfide isomerase family A member 3)
- UBE2D2 (ubiquitin conjugating enzyme E2 D2)
- RPS13 (ribosomal protein S13)
- HILPDA (hypoxia inducible lipid droplet associated)
- XPO1 (exportin 1)
- CCDC88A (coiled-coil and HOOK domain protein 88A)
- GLG1 (golgi glycoprotein 1)
- SEPTIN7 (septin 7)
- OAZ1 (ornithine decarboxylase antizyme 1)
- PHLDA1 (pleckstrin homology like domain family A member 1)
- RPL39 (ribosomal protein L39)
- SRSF11 (serine and arginine rich splicing factor 11)
- CALM1 (calmodulin 1)
- CNOT8 (CCR4-NOT transcription complex subunit 8)
